C-646
Homo sapiens, Enrichr library LINCS L1000 Chem Pert Consensus Sigs

Set type: genes differentially expressed after treatment with a drug or compound
Resource: https://maayanlab.cloud/sigcom-lincs/#/Download

Up-regulated or higher (248):
TNS1, ORC1, BAZ1A, MAP2, EAPP, G3BP1, ATP9A, EMX2, HSP90AA1, IGF1R, DDX3X, WIF1, ZNF107, QKI, SLC31A2, MOB4, TARP, C1QA, APOB, TBX2, HSPD1, VCAM1, ZNF217, HSPA6, SEMA3C,
CAMSAP2, MEIS2, STIP1, GRB7, TCP1, FAM13B, CEBPD, ZBED1, GCH1, OSBPL10, MINPP1, CXCL10, HSPE1, TLK2, ENC1, RIT1, ADGRG2, EOGT, GLRX, RAD23B, SCNN1A, HIVEP1, ZFAND5, ID2, JMJD6,
GCLC, CYB5R2, RRAS2, AHSA1, MED17, PRSS8, NQO1, ABHD4, CUX1, CHORDC1, PDGFC, PSMD11, G6PD, ZCCHC2, ID3, CYP1B1, UGP2, DNAJA1, TGIF1, GCLM, HSPA8, TXNDC9, COBLL1, KRT18, DNAJB4,
MLLT11, RXRA, MAF, TESK1, KAT2B, HMOX1, MBNL1, CPE, TBX3, FAS, FGG, DNAJB1, CHIC2, AKR1C1, SPTSSA, PPP1R12A, SERPINH1, HOXB6, ATP1B1, PPM1D, PSMD12, AMOTL2, CXCL11, PMM2, NKX3-1,
PRKAR2B, TXNRD1, FN1, HSPH1, BCL2L13, LAPTM4A, NRCAM, FGL2, CITED2, PLIN2, MAPK1IP1L, AMIGO2, BTG2, HOXB2, NCF2, SPR, ETNK1, SNX10, GABPB1, STRN3, HTATIP2, HSPA4, GLRX2, STK39, MERTK,
PFN2, PLA2G4A, TCF4, PIR, CKB, CEMIP2, PHTF2, FILIP1L, BAG3, ARID4B, CACYBP, MDK, AZGP1, GSTA1, TBC1D9, TMPO, NOTCH1, ZSCAN31, GPR137B, ARNT2, SGMS1, JCHAIN, ZNF512B, CALML5, CXCL9,
HSPB1, CADM1, ADNP, ADM, MRPL18, ALDH3A1, CBR3, LCP1, MSMB, HSPB8, GABARAPL1, COL2A1, SIRT1, SOAT1, ZNF468, DNAJA3, GBE1, CREBBP, DEK, TSPYL4, ABCC1, SIRPA, SLC7A8, SOCS1, ARID5B,
GAREM1, PLA1A, IGFBP2, FKBP4, TUBD1, KLHL21, HSPA4L, UGDH, PHACTR2, PSMA1, SLC16A1, DENND1B, COL4A5, ABCB6, BHMT2, HBD, JADE3, YAP1, KEAP1, TDP2, CLU, ABCC5, ULK1, NID1, SLC2A1,
ATAD2B, CA2, SH3BGRL, CPB1, PLCB1, CSF2RB, SMPDL3A, NCOA2, BEX3, FZD5, IDO1, DLK1, MAOB, ID1, NCOA4, HACD2, AKR1C2, FGFR1, BEX4, HSPA1A, SOS1, AUTS2, HIC2, CXCL13, RNF38,
PFDN4, TBK1, NEDD9, MAP3K8, GULP1, ATF1, ABCC4, OSBPL11, PRDX6, CRYAB, CLIC2, NLRP2, OBSL1, MME, HBB, RNF6, BMP4, SLC6A8, AKR1C3, ASF1A, PKD2, PEA15, FGF13

Down-regulated or lower (243):
ADD3, ADGRE5, ADK, AHCY, AHNAK2, AK1, AKR1A1, AKT3, ALDH1A3, ALDOC, AMDHD2, ANAPC5, ANXA6, AOC1, AP3M2, APOLD1, AREG, ARFIP2, ARHGDIB, ARHGEF2, ARL4C, ATP10B, ATP5F1D, ATP5IF1, AURKB,
BBOF1, BCL11B, BHLHE40, BHLHE41, BIRC5, BRD2, C3, CA12, CAPG, CCDC85B, CCDC88A, CCL20, CCNB1, CCNF, CCNG1, CDC25B, CDK5RAP3, CEP55, CHAC1, CHI3L1, CLDN7, COX4I1, CPNE1, CTSK, CUEDC2,
CUTA, CXADR, CXCL1, CXCL5, CXCL8, CYBA, CYP51A1, DALRD3, DCBLD2, DDIT3, DDIT4, DDX39A, DHCR7, DHRS2, DPM3, DYRK3, EEF1D, EFHC1, EMP1, EMP3, EREG, F12, F3, FAM107A, FAM216A,
FAP, FCGBP, FGFBP1, FHL1, FJX1, FLNB, FXYD5, G0S2, GABRP, GAP43, GJB3, GLT8D1, GOLGA8H, GPRC5A, GYPC, HERPUD1, HMG20B, HMGCS1, HPGDS, HSD17B8, IER3, IFI44L, IFT20, IL33, IMPDH2,
INSIG1, IQCK, ITGA3, ITGA6, ITGB4, ITM2A, ITM2C, ITPR3, KCNJ15, KCNJ16, KDELR3, KIF20A, KIF21B, KRT7, LAMC2, LCN2, LDLR, LGALS1, LGALS4, LIF, LIPG, LRRN3, LSM4, LSS, LTA4H,
LZTFL1, MAB21L2, MALL, MAP2K2, MAPK13, METRN, MKI67, MKNK2, MLF1, MMP1, MNS1, MSMO1, MUC2, MXRA7, MYL6B, NDUFA3, NDUFS7, NDUFV1, NPRL2, NT5E, NTM, OLFM4, OPHN1, OSBPL3, OXA1L,
PAN2, PDE4DIP, PDK1, PEBP1, PI3, PLAT, PLAU, PLEK2, PLK1, PLPPR4, PNMA2, PODXL, PRSS3, PSAT1, PTP4A2, PTTG1, RABAC1, RAMP1, RARRES1, RBFOX2, RBP1, RELB, RGS10, RHBDF2, RPL36,
RPS6KA1, RSRP1, RUVBL2, S100A10, S100A14, S100A6, SATB2, SCD, SCD5, SCEL, SCG2, SCGB2A2, SEMA3A, SERPINA5, SERPINB1, SERPINB2, SERPINB3, SERPINB4, SERPINB6, SLC35G2, SLC43A3, SLC6A1, SLPI, SMARCD3, SPA17,
SPARC, SPON1, SQLE, SRPX, STC1, STUB1, STX10, STX2, SUN1, TAF10, TCN1, TCTN2, TECR, TFF1, TFF3, TG, TGFBR2, TIMM9, TIMP4, TKTL1, TM4SF4, TMEM231, TNC, TNFAIP2, TNFAIP3,
TNIK, TNNT1, TPCN1, TPO, TPPP3, TPSAB1, TPSB2, TPX2, TRAP1, TSPAN1, UBE2G2, UBE2S, VAT1, VEGFA, VIM, VNN1, ZBED2, ZDHHC11
